# CPC007 VCAP 6H-ag14361-10.0

Organism: Homo sapiens
Source: Enrichr library LINCS L1000 Chem Pert
Set type: genes differentially expressed after treatment with a drug or compound
Resource: https://clue.io/

Up-regulated or higher (35):
ADCK2, ASAP2, ATP5PF, ATXN2L, BNIP3, BTF3P11, CDK16, CHRNA5, DLEC1, ECPAS, GAPDH, GNA11, GPATCH1, HLA-DRA, HMOX1, HSPG2, HUNK, IDUA, KIF18B, LAMB4, LPGAT1, NOS2, NPAS2, NR4A2, OGDH,
PCNA, PLXNB2, PPAN, PTMA, RTN3, SLC27A3, SYTL2, TOX4, ZNRF4, ZRSR2

Down-regulated or lower (53):
- BECN1 (beclin 1)
- ARL4C (ARF like GTPase 4C)
- GYPA (glycophorin A (MNS blood group))
- DENND3 (DENN domain containing 3)
- CLN3 (CLN3 lysosomal/endosomal transmembrane protein, battenin)
- TMCO1 (transmembrane and coiled-coil domains 1)
- CRB1 (crumbs cell polarity complex component 1)
- CPSF6 (cleavage and polyadenylation specific factor 6)
- GPR31 (G protein-coupled receptor 31)
- CCHCR1 (coiled-coil alpha-helical rod protein 1)
- AKAP13 (A-kinase anchoring protein 13)
- CNTLN (centlein)
- AAGAB (alpha and gamma adaptin binding protein)
- CCDC144A (coiled-coil domain containing 144A)
- AKT3 (AKT serine/threonine kinase 3)
- CAMK2B (calcium/calmodulin dependent protein kinase II beta)
- PIGB (phosphatidylinositol glycan anchor biosynthesis class B)
- SLC35F6 (solute carrier family 35 member F6)
- FRMD8 (FERM domain containing 8)
- ACTB (actin beta)
- PLS1 (plastin 1)
- CALU (calumenin)
- TMEM258 (transmembrane protein 258)
- CYB5B (cytochrome b5 type B)
- CCNA2 (cyclin A2)
- BCAT1 (branched chain amino acid transaminase 1)
- MPC2 (mitochondrial pyruvate carrier 2)
- FMO5 (flavin containing dimethylaniline monoxygenase 5)
- EVA1B (eva-1 homolog B)
- CD81 (CD81 molecule)
- IQGAP1 (IQ motif containing GTPase activating protein 1)
- CUL4A (cullin 4A)
- BABAM2 (BRISC and BRCA1 A complex member 2)
- CEP97 (centrosomal protein 97)
- GPR161 (G protein-coupled receptor 161)
- ATF7IP (activating transcription factor 7 interacting protein)
- HRK (harakiri, BCL2 interacting protein)
- ASB4 (ankyrin repeat and SOCS box containing 4)
- LYRM1 (LYR motif containing 1)
- DSC3 (desmocollin 3)
- DUSP7 (dual specificity phosphatase 7)
- GNAI2 (G protein subunit alpha i2)
- CREM (cAMP responsive element modulator)
- GPAA1 (glycosylphosphatidylinositol anchor attachment 1)
- EP300 (EP300 lysine acetyltransferase)
- FOXG1 (forkhead box G1)
- EPRS1 (glutamyl-prolyl-tRNA synthetase 1)
- ADAM28 (ADAM metallopeptidase domain 28)
- AZI2 (5-azacytidine induced 2)
- CASKIN2 (CASK interacting protein 2)
- CALM1 (calmodulin 1)
- PLCB3 (phospholipase C beta 3)
- ANKRD12 (ankyrin repeat domain 12)
